# HIPK1

Organism: Homo sapiens
Source: Harmonizome dataset LINCS L1000 CMAP CRISPR Knockout Consensus Signatures
Set type: gene perturbation
Association: gene-gene associations by differential expression of gene A following perturbation of gene B
Measurement: gene expression by L1000 assay

homeodomain interacting protein kinase 1. The protein encoded by this gene belongs to the Ser/Thr family of protein kinases and HIPK subfamily. It phosphorylates homeodomain transcription factors and may also function as a co-repressor for homeodomain transcription factors. Alternative splicing results in four transcript variants encoding four distinct isoforms. [provided by RefSeq, Jul 2008] (NCBI Entrez Gene Database, 204851)

Increased expression (249):
CXCL13, IFI27, GNAS, SELENOP, IFI44L, TRIM22, CSTA, MX1, KDM5D, IFIT3, THBS2, ISG20, EIF1AY, IL1RN, MTUS1, GPNMB, POU2AF1, RSAD2, AIM2, IL32, PTHLH, TOX, TUBB2A, CXCL10, ABLIM1,
SPRR1B, PEG10, H2AC6, ASPN, CA2, IFI44, RPS4Y1, SLC25A46, MARCKSL1, CDKN1A, ISG15, SPINK2, PXDN, ZMAT3, LTF, FIS1, HMGCS1, PLAUR, RNASET2, DDR2, SPRR3, CHI3L2, TNFSF10, HOPX, RETREG1,
TUBB2B, JAG1, EGR1, GAL, IRF7, SYT1, EIF2S3, NEBL, GUCY1A1, H2BC5, KLF6, CCNG2, SAT1, GULP1, SULT1C2, EMP1, GARS1, IFIT1, UCHL1, ADA, SPRR1A, ENPP2, CX3CR1, C1S, MAGEA3,
LRRFIP1, SERPINB5, SPRR2B, ACTB, PARP12, LGALS3BP, ARPC1B, LAMP3, RAI14, SMCO4, KRT17, RGS5, EIF5A, BLNK, ATF3, MX2, DNTT, SCPEP1, TMEM131L, HLA-B, SP110, XAF1, KRT14, ZNF281, ANOS1,
PGGHG, GEM, OAS2, TSPAN1, NCF2, TMEM140, IL13RA2, GRN, JUNB, MVP, SLC31A2, IFI16, OPTN, CSTB, FXYD3, STK39, PMAIP1, LBH, ITFG1, RFTN1, SIRT3, TRIB3, ARHGAP25, OLFML2A, BMP2,
DEPP1, UBE2L6, H2BC12, TENT5A, RHOB, ARPC1A, TNFSF4, DRAM1, PSAP, CRABP1, CIAO3, EGR2, PEBP1, ACKR3, CHGB, TCF4, IFIH1, PSMD9, IL2RG, TRIP6, ANXA3, NDRG1, STK17A, HSPD1, PALLD,
GTF2H2B, FASTKD5, KRT6A, IFNGR1, RRAGD, KLF7, XPO7, ISCU, GOLM1, MAF, USP18, CYB5R2, DNAJA1, JUND, RIGI, AEBP1, LCK, AKAP12, NTRK2, GPRC5A, RUNX1, CASP7, DDX3Y, TP63, CADM1,
HPRT1, SPARC, SOX9, KRT13, TAP1, MAB21L1, MCOLN1, FOXJ3, RHCG, PSMB8, USP9Y, CAPG, HSP90B1, SSR3, DENND1B, BST2, PLS3, PAX5, S100A14, ATP6V0E2, MTA1, ZNF195, PNMA2, CMAHP, AFF1,
ZNHIT1, OAS1, CSRP2, KBTBD11, LAMB3, LAMC2, CD3D, CD37, MT2A, TNFRSF10B, MARF1, SLC35F2, HNMT, NDFIP1, PKD1P1, MXI1, DNAJC2, OLFML2B, MCL1, SH3TC1, LITAF, CDK14, IFIT5, CTSL, LYST,
CD9, BCL3, HBP1, VAMP1, GADD45A, TTC39A, DSTN, LIMCH1, PLXND1, GLTP, BIK, LRRC15, NAMPT, NEFM, VSNL1, BCL7A, PLXNA1, HERC6, DUSP5, LY96, NEAT1, LAMA3, LMO3, HMBOX1

Decreased expression (250):
HS2ST1, CHN2, STK10, ANPEP, LAPTM4B, SMC1A, ASRGL1, DEFA5, DES, MEIS1, PBX1, DMBT1, CDC42EP3, BCHE, CASP10, CDKN2C, KIF20A, SMAD3, LCN2, ARID4A, PCP4, PDZK1, WT1, HOXB2, SPC25,
OLFM4, PPP1R2, PTGER2, INPP5A, TSPAN12, RERE, TSPYL5, REG3A, ITGAE, RXYLT1, HADHA, SRGN, OIP5, NDNF, CDC20, PRIM1, IL1R1, CCR2, SLC37A4, FOXF1, CCNB2, IDH2, CLEC10A, DLGAP5, REG1A,
EXOSC8, LGALS1, PDZK1IP1, PPP1R3C, ABCC4, CPVL, EMC9, SORBS1, EMP3, CHMP4A, TCF21, MT1M, PLN, DEFA6, GNA11, REG1B, FCER1A, SMTN, CEP57, PCK1, MEIS2, KLHL23, NDUFA6, CCNA2, YEATS4,
SNRPG, NACC2, SLC25A11, PRC1, PIMREG, CNN1, PEX11A, NTS, KANK1, PUDP, ACTG2, NOTCH2, TARDBP, PPP1R1A, ATP2B1, PLK1, PSRC1, FJX1, CRYM, CYTIP, FLNC, SOX17, MUC16, HSDL2, CHRDL1,
TMEM158, TMEM38B, CDCA3, FBXO5, ARL3, CNR1, FBXO21, TST, CACNA1A, SUV39H1, PEX14, MOK, DCXR, PSPH, MYBL1, NIPSNAP2, NXN, INAVA, CRISP3, TMEM106C, DEPTOR, USP1, ESPL1, MSRA, POLA2,
HAT1, RPA3, NUSAP1, NEK2, UFL1, ATP1A2, SST, RAD21, PCCA, KRT10, RACGAP1, SLC24A3, ATF1, PGCKA1, TIPIN, DUSP3, MRPL20, MYH2, NFU1, SCGB2A1, ACSL5, ADGRG2, UBR4, KCND3, CCND2,
MB, MUC2, COQ2, KIF23, RARRES1, CYP3A4, TIMP4, ICMT, PTGS1, AMH, GNAO1, ZCCHC10, TMEM14B, HDC, EFNB2, MARS1, HMMR, MGAM, TMEM231, CDKN3, CNIH4, ARFGAP3, GADD45GIP1, DEPDC1, DLEU1,
KRT20, SLC35E2B, NEIL3, PYCARD, CD320, AHR, LMNB2, SI, CASP1, THYN1, NELL1, SEC23A, MECOM, SHMT2, SRC, ACTC1, WWP1, GALC, SYNM, PDZRN3, KAZN, ATP5MJ, TNNI2, CDK8, LTBP1,
ZNF226, HOXB6, TMEM109, NDC80, NR2F1, COXFA4, MRPL58, ZBTB18, PDLIM3, UTP14A, ATP1A1, LYPD1, MAP4K3, UTP18, CDCA8, LYPLA1, SPRY1, MAP3K5, FAM168B, VRK1, EFHC2, RPS6KA5, EHF, NUP85, RNASEH2A,
LYRM1, PAN2, ENO3, SPINK1, CDC7, RAD54B, CLPX, CYP39A1, MYOT, KIF14, DSCC1, CENPX, PID1, TOR1A, PKP2, TRIM44, CLCA1, NXT1, MTRR, TCEAL2, GYG1, MGST2, PDLIM5, IPO5, MCM9

Link: https://ncbi.nlm.nih.gov/gene/204851
